# LY 344864

Organism: Homo sapiens
Source: Enrichr library Proteomics Drug Atlas 2023
Set type: proteins whose abundance changes after treatment with a compound
Resource: https://www.nature.com/articles/s41587-022-01539-0

Up-regulated or higher (146):
- ADAMTS7 (ADAM metallopeptidase with thrombospondin type 1 motif 7)
- AEN (apoptosis enhancing nuclease)
- ANLN (anillin, actin binding protein)
- ARHGAP19 (Rho GTPase activating protein 19)
- ARHGEF39 (Rho guanine nucleotide exchange factor 39)
- ARPP19 (cAMP regulated phosphoprotein 19)
- ATP5F1D (ATP synthase F1 subunit delta)
- ATP5PF (ATP synthase peripheral stalk subunit F6)
- AVEN (apoptosis and caspase activation inhibitor)
- AZGP1 (alpha-2-glycoprotein 1, zinc-binding)
- BUB1 (BUB1 mitotic checkpoint serine/threonine kinase)
- BUB1B (BUB1 mitotic checkpoint serine/threonine kinase B)
- CABLES2 (Cdk5 and Abl enzyme substrate 2)
- CARD10 (caspase recruitment domain family member 10)
- CCDC138 (coiled-coil domain containing 138)
- CCNB1 (cyclin B1)
- CCNB2 (cyclin B2)
- CCNE2 (cyclin E2)
- CD63 (CD63 molecule)
- CDC20 (cell division cycle 20)
- CDCA2 (cell division cycle associated 2)
- CDCA7 (cell division cycle associated 7)
- CDCA8 (cell division cycle associated 8)
- CENPE (centromere protein E)
- CENPM (centromere protein M)
- CEP57 (centrosomal protein 57)
- CERS4 (ceramide synthase 4)
- CIAO2B (cytosolic iron-sulfur assembly component 2B)
- CKS2 (CDC28 protein kinase regulatory subunit 2)
- COX5A (cytochrome c oxidase subunit 5A)
- CSNK2A2 (casein kinase 2 alpha 2)
- DBI (diazepam binding inhibitor, acyl-CoA binding protein)
- DLGAP5 (DLG associated protein 5)
- DNMT1 (DNA methyltransferase 1)
- DR1 (down-regulator of transcription 1)
- EEF1G (eukaryotic translation elongation factor 1 gamma)
- EIF5A2 (eukaryotic translation initiation factor 5A2)
- EMC10 (ER membrane protein complex subunit 10)
- FAM161A (FAM161 centrosomal protein A)
- FAM171A2 (family with sequence similarity 171 member A2)
- FAM89A (family with sequence similarity 89 member A)
- FANCC (FA complementation group C)
- FANCM (FA complementation group M)
- GATC (glutamyl-tRNA amidotransferase subunit C)
- GPSM2 (G protein signaling modulator 2)
- GSTP1 (glutathione S-transferase pi 1)
- GTSE1 (G2 and S-phase expressed 1)
- HMCES (5-hydroxymethylcytosine binding, ES cell specific)
- HMGB1 (high mobility group box 1)
- HMGB2 (high mobility group box 2)
- HMMR (hyaluronan mediated motility receptor)
- HNRNPA1 (heterogeneous nuclear ribonucleoprotein A1)
- HOXA10 (homeobox A10)
- HSBP1 (heat shock factor binding protein 1)
- HSDL1 (hydroxysteroid dehydrogenase like 1)
- HSF2 (heat shock transcription factor 2)
- IFITM3 (interferon induced transmembrane protein 3)
- IMMT (inner membrane mitochondrial protein)
- INCENP (inner centromere protein)
- IQSEC2 (IQ motif and Sec7 domain ArfGEF 2)
- JPT1 (Jupiter microtubule associated homolog 1)
- KCNK1 (potassium two pore domain channel subfamily K member 1)
- KDM2A (lysine demethylase 2A)
- KIAA0586 (KIAA0586)
- KIF2C (kinesin family member 2C)
- KIFC1 (kinesin family member C1)
- KNL1 (kinetochore scaffold 1)
- LANCL3 (LanC like family member 3)
- LIMCH1 (LIM and calponin homology domains 1)
- LOC400499
- MEF2D (myocyte enhancer factor 2D)
- MIDN (midnolin)
- MKI67 (marker of proliferation Ki-67)
- MRFAP1 (Morf4 family associated protein 1)
- MRPL3 (mitochondrial ribosomal protein L3)
- MRPL54 (mitochondrial ribosomal protein L54)
- MRPS6 (mitochondrial ribosomal protein S6)
- NBR1 (NBR1 autophagy cargo receptor)
- NCOA4 (nuclear receptor coactivator 4)
- NOL3 (nucleolar protein 3)
- NR1D2 (nuclear receptor subfamily 1 group D member 2)
- NR2C1 (nuclear receptor subfamily 2 group C member 1)
- NUSAP1 (nucleolar and spindle associated protein 1)
- PFDN5 (prefoldin subunit 5)
- PLGRKT (plasminogen receptor with a C-terminal lysine)
- PLK1 (polo like kinase 1)
- PMS2 (PMS1 homolog 2, mismatch repair system component)
- PNN (pinin, desmosome associated protein)
- PRKX (protein kinase cAMP-dependent X-linked catalytic subunit)
- PRMT1 (protein arginine methyltransferase 1)
- PRR11 (proline rich 11)
- PSRC1 (proline and serine rich coiled-coil 1)
- PTTG1 (PTTG1 regulator of sister chromatid separation, securin)
- RASSF3 (Ras association domain family member 3)
- RBIS (ribosomal biogenesis factor)
- RCL1 (RNA terminal phosphate cyclase like 1)
- RING1 (ring finger protein 1)
- RNF220 (ring finger protein 220)
- RPL15 (ribosomal protein L15)
- RPL30 (ribosomal protein L30)
- RPL31 (ribosomal protein L31)
- RPL7A (ribosomal protein L7a)
- RPS13 (ribosomal protein S13)
- RPS15 (ribosomal protein S15)
- RPUSD1 (RNA pseudouridine synthase domain containing 1)
- SACK1D (scaffolding CK1 anchoring protein D)
- SENP6 (SUMO specific peptidase 6)
- SHANK2 (SH3 and multiple ankyrin repeat domains 2)
- SLC25A39 (solute carrier family 25 member 39)
- SLC26A6 (solute carrier family 26 member 6)
- SLC39A8 (solute carrier family 39 member 8)
- SLC71A2 (solute carrier family 71 member 2)
- SNRPA (small nuclear ribonucleoprotein polypeptide A)
- SPCS1 (signal peptidase complex subunit 1)
- SUCLG2 (succinate-CoA ligase GDP-forming subunit beta)
- SUPT4H1 (SPT4 homolog, DSIF elongation factor subunit)
- SUV39H1 (SUV39H1 histone lysine methyltransferase)
- TAX1BP1 (Tax1 binding protein 1)
- TMBIM6 (transmembrane BAX inhibitor motif containing 6)
- TMEM97 (transmembrane protein 97)
- TMSB10 (thymosin beta 10)
- TOPORS (TOP1 binding arginine/serine rich protein, E3 ubiquitin ligase)
- TSPAN6 (tetraspanin 6)
- TTK (TTK protein kinase)
- TTN (titin)
- TXN2 (thioredoxin 2)
- UBE2C (ubiquitin conjugating enzyme E2 C)
- UBE2S (ubiquitin conjugating enzyme E2 S)
- UBE2T (ubiquitin conjugating enzyme E2 T)
- UBL5 (ubiquitin like 5)
- UBQLN2 (ubiquilin 2)
- UVRAG (UV radiation resistance associated)
- WDR19 (WD repeat domain 19)
- WRAP73 (WD repeat containing, antisense to TP73)
- XTBD1 (XRN2 binding domain containing 1)
- ZBTB45 (zinc finger and BTB domain containing 45)
- ZNF101 (zinc finger protein 101)
- ZNF195 (zinc finger protein 195)
- ZNF335 (zinc finger protein 335)
- ZNF410 (zinc finger protein 410)
- ZNF440 (zinc finger protein 440)
- ZNF483 (zinc finger protein 483)
- ZNF543 (zinc finger protein 543)
- ZNF76 (zinc finger protein 76)
- ZNF91 (zinc finger protein 91)
- ZWILCH (zwilch kinetochore protein)

Down-regulated or lower (146):
CCDC167, PPT1, TSPAN15, TYMP, KLHDC2, H1-0, HOXA7, SDC4, TNFSF9, SNAP91, WDR24, TSPAN14, GPBP1L1, TICAM1, HMOX1, RPGR, NDUFA11, ZNF581, LTBR, PGPEP1, CCDC158, ADAM22, ADRM1, ASAH1, UBE3B,
TSN, DEPTOR, ACTBL2, AP1S3, ATP6V0C, DCBLD1, KDM4D, RAB5IF, IFT43, SNRNP27, TRAPPC1, NAAA, STARD3NL, FAS, ENPP5, E2F7, GLI4, TUBAL3, COL14A1, SDHAF4, COL7A1, TGDS, RCN1, PRKCSH, SIPA1L2,
TPM4, CLCN3, CELSR3, MSRB2, TMC4, CDC37L1, SIDT2, EMP3, ELAC1, ADCY10, NDEL1, MLLT3, FBXL16, PUS10, RFT1, TRIML2, HSP90AB1, TRIB3, MARCKSL1, PITHD1, YIPF1, SPSB3, ESD, VAMP8, MACC1,
MGST3, CPEB3, LAMP1, PMFBP1, PTPRD, CCNK, PITX2, ARSD, LRP10, CCDC57, ARL8A, KDF1, ZFP62, COPE, CCAR2, VPS26B, ANGPTL4, FTL, CDKN1B, NPTN, MBP, SERPINE1, CHRNA5, ABHD3, DCLRE1B,
TOMM20, SEMA3C, MARCKS, WTAP, ERO1B, SLC39A11, MYO15B, MED12L, QTGAL, CARD19, TCP11L1, VTN, B4GALT5, ZC3H10, ALS2CL, YEATS4, METTL22, TRIM16, COPA, ZDHHC18, DOCK3, PFKFB4, ADIPOR1, OBSL1, HIPK1,
PLD1, MAGOHB, SPIN4, TPM2, GALT, TNFRSF10B, SCO1, TOB2, TSC22D2, HFE, ZFYVE26, KLC1, CALB2, OTC, VSIG10, CDC42, KIAA1143, LYRM1, ATP6V0D1, RRAS, FAM193A
